Organism: Rattus norvegicus
Source: Enrichr library DrugMatrix
Set type: genes differentially expressed in rat or human cells and tissues after a compound
Resource: https://ntp.niehs.nih.gov/drugmatrix/

Up-regulated or higher (291):
Abcc1, Abra, Abtb2, Acaa2, Acadvl, Acss2, Adamts1, Adamtsl4, Adora3, Adprhl1, Adsl, Auh, Aifm1, Akap4, Alpk3, Aoc3, Apoo, Aqp7, Armc10, Asxl1, Atf3, Atp2b1, Atp5f1c, Atp5f1d, Atp5mc1,
Atp5mc3, Atp6v0b, Atp6v1c1, Baat, Bach1, Bag3, Banf1, Bhlhe41, Bmpr2, Brd2, Btg2, Capn15, Cavin3, Ccdc47, Ccl2, Ccng1, Ccnt2, Cdv3l1, Chd4, Chst10, Clcn1, Clu, Coa5, Col4a5, Col5a1,
Col6a3, Cops9, Cox14, Cox6a2, Cox8b, Cpd, Cpne3, Cryab, Csde1, Csrp3, Cstb, Cyb5b, Cyp4b1, Dapk1, Ddx6, Decr1, Desi2, Dgat2, Dsp, Dusp2, Dusp7, Eef1b2, Ehd1, Ehd4, Eif3a,
Etf1, Etfb, Faap24, Fam111a, Fam162a, Fbln2, Fech, Fh, Folr1, Foxa3, Fth1, Gabarap, Gatad2b, Gbe1, Gda, Gfpt2, Gldc, Glod5, Glul, Gnao1, Golga4, Gpr21, Grpel1, Gspt1, Habp4,
Hadhb, Hal, Hand1, Hhatl, Hmga2, Hrg, Hrk, Hspb6, Hspb7, Hspb8, Id1, Id3, Idh3a, Idh3g, Igfbp6, Il6st, Immt, Inhbe, Iqsec2, Isg20l1, Isyna1, Ivns1abp, Kcnk3, Klf9, Kmt2b,
Kmt5c, Kti12, Lamp1, Lamtor2, Ldb3, Lgals1, Lgals3, Lmcd1, Lmod2, LOC120101643, Lrp1, Ltbp4, Mag, Map2k5, Med1, Mfap5, Mgat3, Mgp, Mmp2, Mrpl30, Mrpl53, Mrps23, Mrps28, Mrps35, Mtdh,
Mtmr2, Mxd4, Myadm, Myl3, Myo9b, Mypn, Ndufa10l1, Ndufa3, Ndufb7, Ndufs2, Ndufs7, Nexn, Nfe2l1, Nfib, Nisch, Nlgn2, Nptxr, Nr1d2, Nrbp1, Nrbp2, Obscn, Optn, Oxr1, Pabir1, Pacsin2,
Pacsin3, Park7, Pcbp1, Pcyt1a, Pdlim3, Pecr, Per1, Perp, Pfdn1, Phlda1, Pkd2, Plaat3, Pld2, Plec, Pln, Plpp7, Pnpla2, Popdc2, Ppa1, Ppm1a, Ppp1ca, Ppp4r3a, Prdx2, Prodh1, Prph,
Psenen, Psmd2, Psmd3, Psmd4, Psmd6, Ptgis, Pth2r, Ptp4a3, Ptpn11, Pts, Pxmp2, Qki, Rai14, Rapgef5, Rarres2, Rere, Retreg1, Rnf10, Rpl23, Rpl6, Rpp14, Rps11, Rps17, Rpsa, Rrad,
Rtl8a, Samm50, Sar1b, Sars1, Schip1, Scn4a, Sert1, Sgcb, Slc16a1, Slc25a4, Slc4a1ap, Slc6a18, Slc7a9, Sln, Snw1, Socs2, Son, Sorbs1, Sox18, Spink8, Spop, Sptbn1, Srgn, Srsf11, Stat3,
Stmp1, Suclg1, Dst, Tacr1, Tagln2, Tcf4, Tcp11l2, Thada, Timm17a, Tmod1, Tnf, Tnfrsf12a, Tnfsf12, Tnni3, Tnrc6a, Tns1, Trim63, Trim72, Trnt1, Tsc22d1, Tsc22d4, Ttn, Txlnb, Ube2b, Ubl3,
Ubqln4, Ucp2, Uqcrb, Uqcrh, Usp2, Vamp2, Vegfa, Vps51, Wbp2, Xirp1, Ybx1, Ybx3, Ypel3, Zc3h15-ps3, Zfp36l2, Zfx

Down-regulated or lower (309):
Abhd8, Abi1, Acadl, Acads, Acta1, Adam15, Agrn, Akr1a1, Akr1b1, Alas1, Alas2, Alkbh3, Amfr, Ankrd10, Ankrd13c, Ap1s2, Ap2m1, Apln, Asb8, Asic3, Atp1b1, Atp5f1a, Atp5pb, Atp5po, Babam2,
Bmal1, Bola1, Bri3, Brox, Btbd1, Bzw2, C1h19orf12, C1qbp, Calm2, Camk1, Casq2, Cav1, Cavin2, Cd48, Cd74, Cdc42, Cdkn2c, Cep19, Cggbp1, Chchd3, Chmp5, Cidea, Cisd1, Cisd3, Ckm,
Clns1a, Clpx, Cltc, Cog2, Col4a1, Col5a3, Copb2, Cops4, Cops6, Coq3, Coq7, Cox5a, Cpt2, Cr1l, Crat, Crym, Cs, Ctbp1, Cxxc5, Cycs, Dcn, Dctn5, Depp1, Dhrs1, Dhrs11,
Dhrs7c, Dmac1, Dnajc15, Dock9, Dstn, Dusp3, Dync1li2, Dynll1, Dyrk2, Echdc2, Echs1, Eci3, Egln1, Egln3, Ehd2, Eln, Emc10, Emc2, Enpep, Ephx2, Ergic1, Esd, Ezr, Fblim1, Fhl2,
Fmc1, G0s2, G3bp2, Gask1b, Gja1, Gnb1, Gnpat, Golga7, Gpc1, Grn, Gsta2, Gstp1, Gyg1, Hacd1, Hadh, Hibadh, Higd2a, Hk1, Hmgn3, Hprt1, Hsf1, Hspa8, Htra1, Ibsp, Igfbp3,
Igfbp5, Inha, Inpp5a, Ints14, Itga7, Kank1, Katnbl1, Kdelr1, Kdelr2, Kgd4, Kiaa1191, Lamtor1, Laptm4b, Ldha, Ldhal1, Ldhb, Lhfpl6, Loxl1, Lrpprc, Lum, Lypla2, Man2c1, Mapk8ip1, Mdh1, Mdh2,
Mfn2, Mif, Miga2, Mknk1, Mlip, Mlycd, Mmp15, Mpc1, Mpst, Mrfap1, Mrpl11, Mrpl17, Mrpl41, Mrps16, Mrps33, Mrps5, Mrps9, Mtmr6, Mybpc3, Myh9, Ndufa5, Ndufb10, Ndufb11, Ndufb5, Nedd8,
Nek7, Nfe2l2, Nomo1, Nr0b2, Nrep, Nudt4, Ola1, Osbpl9, Ostf1, Pacc1, Pccb, Pcolce, Pde4dip, Pdia3, Pdrg1, Pgam1, Pgap6, Pgk1, Pgp, Phb2, Phpt1, Pitpnb, Pklr, Plat, Plcg1,
Pls3, Pmp22, Pmpca, Pole4, Polr2f, Postn, Ppif, Ppp1cb, Ppp1r3c, Ppp2ca, Ppp2cb, Ppp3ca, Prdx1, Prr13, Psma5, Psme1, Psmg1, Tep1, Pttg1ip, Pyroxd2, Rab11a, Rack1, Ramp2, Rbbp7, Rbis,
Rcan2, RGD1561181, RGD1564906, Rgs5, Rheb, Rhoa, Rnf7, Rpl10, Rpl10a, Rpl39, Rps15, Rps19, Rps6, RT1-Da, Scn7a, Scp2, Sdcbp, Sec31a, Selenop, Septin4, Serpini2, Sh2b1, Sh3bgr, Shmt2, Slain2,
Slc12a7, Slc25a20, Slc25a3, Slc35f5, Slc38a2, Smad5, Smpd1, Snrnp27, Snx3, Sparc, Sparcl1, Strn4, Stt3b, Stx7, Sub1, Sugp2, Swi5, Sypl1, Tagln, Tbca, Tcp1, Tfrc, Tgm2, Timm13, Timm23,
Tjp1, Tle5, Tln2, Tmed7, Tmed9, Tmem126a, Tmem256, Tmpo, Tnni3k, Tpm2, Tpt1, Tsen34, Tspan12, Tspan3, Tuba1b, Tubb4b, Tubb5, Txnip, Ubr5, Ugp2, Urod, Vamp4, Vdac2, Vdac3, Vegfb,
Vim, Vps29, Wsb2, Xpo7, Yaf2, Ywhah, Zeb1, Zfand6, Zfp142

Gene list: Diazepam-710 mg/kg in CMC-Rat-Heart-1d
